# CPC007 A375 24H-ncgc00012272-02-10.0

Organism: Homo sapiens
Source: Enrichr library LINCS L1000 Chem Pert
Set type: genes differentially expressed after treatment with a drug or compound
Resource: https://clue.io/

Up-regulated or higher (61):
- AAK1 (AP2 associated kinase 1)
- ABI2 (abl interactor 2)
- ACKR4 (atypical chemokine receptor 4)
- ADAM11 (ADAM metallopeptidase domain 11)
- AGA (aspartylglucosaminidase)
- AKT1 (AKT serine/threonine kinase 1)
- ALDH3A2 (aldehyde dehydrogenase 3 family member A2)
- ALG8 (ALG8 alpha-1,3-glucosyltransferase)
- ALMS1 (ALMS1 centrosome and basal body associated protein)
- AMDHD2 (amidohydrolase domain containing 2)
- APEH (acylaminoacyl-peptide hydrolase)
- APOE (apolipoprotein E)
- ARHGAP25 (Rho GTPase activating protein 25)
- ARHGEF17 (Rho guanine nucleotide exchange factor 17)
- ARHGEF3 (Rho guanine nucleotide exchange factor 3)
- ARHGEF6 (Rac/Cdc42 guanine nucleotide exchange factor 6)
- ASAP2 (ArfGAP with SH3 domain, ankyrin repeat and PH domain 2)
- ASB6 (ankyrin repeat and SOCS box containing 6)
- ASF1B (anti-silencing function 1B histone chaperone)
- ASRGL1 (asparaginase and isoaspartyl peptidase 1)
- ATP2B1 (ATPase plasma membrane Ca2+ transporting 1)
- ATP6V0C (ATPase H+ transporting V0 subunit c)
- ATXN2L (ataxin 2 like)
- AURKA (aurora kinase A)
- AVIL (advillin)
- BAZ2A (bromodomain adjacent to zinc finger domain 2A)
- BCLAF1 (BCL2 associated transcription factor 1)
- CDKN2D (cyclin dependent kinase inhibitor 2D)
- CEP76 (centrosomal protein 76)
- CMAS (cytidine monophosphate N-acetylneuraminic acid synthetase)
- COG2 (component of oligomeric golgi complex 2)
- DAPK1 (death associated protein kinase 1)
- DBH (dopamine beta-hydroxylase)
- DNAJC9 (DnaJ heat shock protein family (Hsp40) member C9)
- DNAL4 (dynein axonemal light chain 4)
- DNASE1L2 (deoxyribonuclease 1 like 2)
- DPF2 (double PHD fingers 2)
- DTX2 (deltex E3 ubiquitin ligase 2)
- FGA (fibrinogen alpha chain)
- GABRR2 (gamma-aminobutyric acid type A receptor subunit rho2)
- GAPDH (glyceraldehyde-3-phosphate dehydrogenase)
- GJB3 (gap junction protein beta 3)
- GM2A (ganglioside GM2 activator)
- GPRASP3 (G protein-coupled receptor associated sorting protein family member 3)
- GZMK (granzyme K)
- HHLA1 (HHLA1 neighbor of OC90)
- HINT1 (histidine triad nucleotide binding protein 1)
- HNRNPDL (heterogeneous nuclear ribonucleoprotein D like)
- ICAM3 (intercellular adhesion molecule 3)
- ITGA8 (integrin subunit alpha 8)
- LAMB4 (laminin subunit beta 4)
- MFNG (MFNG O-fucosylpeptide 3-beta-N-acetylglucosaminyltransferase)
- MLX (MAX dimerization protein MLX)
- MRM2 (mitochondrial rRNA methyltransferase 2)
- NR0B1 (nuclear receptor subfamily 0 group B member 1)
- NR0B2 (nuclear receptor subfamily 0 group B member 2)
- NR3C1 (nuclear receptor subfamily 3 group C member 1)
- OGFRL1 (opioid growth factor receptor like 1)
- OXA1L (OXA1L mitochondrial inner membrane insertase)
- POP4 (POP4 ribonuclease P/MRP subunit)
- SMNDC1 (survival motor neuron domain containing 1)

Down-regulated or lower (28):
- AHCYL2 (adenosylhomocysteinase like 2)
- ALOX5AP (arachidonate 5-lipoxygenase activating protein)
- ANK2 (ankyrin 2)
- APOE (apolipoprotein E)
- ASAP3 (ArfGAP with SH3 domain, ankyrin repeat and PH domain 3)
- CACNB1 (calcium voltage-gated channel auxiliary subunit beta 1)
- CADM4 (cell adhesion molecule 4)
- CCND1 (cyclin D1)
- CDH4 (cadherin 4)
- CDV3 (CDV3 homolog)
- CLN3 (CLN3 lysosomal/endosomal transmembrane protein, battenin)
- COPS8 (COP9 signalosome subunit 8)
- CREBBP (CREB binding lysine acetyltransferase)
- DNAH9 (dynein axonemal heavy chain 9)
- ENDOU (endonuclease, poly(U) specific)
- EYA2 (EYA transcriptional coactivator and phosphatase 2)
- GRM7 (glutamate metabotropic receptor 7)
- IL12A (interleukin 12A)
- IL6ST (interleukin 6 cytokine family signal transducer)
- MLN (motilin)
- NFIB (nuclear factor I B)
- NR3C1 (nuclear receptor subfamily 3 group C member 1)
- OLFML2B (olfactomedin like 2B)
- OPLAH (5-oxoprolinase, ATP-hydrolysing)
- PCM1 (pericentriolar material 1)
- SPATA6 (spermatogenesis associated 6)
- SPATA7 (spermatogenesis associated 7)
- ZNF451 (zinc finger protein 451)
